Organism: Homo sapiens
Source: Harmonizome dataset Carcinogenome Chemical Perturbation Carcinogenicity Signatures
Set type: small molecule perturbation
Association: gene-small molecule perturbation associations by differential expression of gene following small molecule perturbation
Measurement: gene expression by L1000 assay

Increased expression (5):
- TIMP2 (TIMP metallopeptidase inhibitor 2)
- NUP133 (nucleoporin 133)
- SCRN1 (secernin 1)
- KLHL21 (kelch like family member 21)
- USP6NL (USP6 N-terminal like)

Decreased expression (9):
PPIC CHMP4B PSMD10 DSG2 ANXA3 DCK MCUR1 VIM KRT14

Gene list: CRCGN015_MCF10A_48H:A04
DMSO perturbation at 48 h in MCF10A (Carcinogenome)
